Organism: Homo sapiens
Source: Enrichr library LINCS L1000 Chem Pert
Set type: genes differentially expressed after treatment with a drug or compound
Resource: https://clue.io/

Up-regulated or higher (44):
- ABCA6 (ATP binding cassette subfamily A member 6)
- ALDH1A3 (aldehyde dehydrogenase 1 family member A3)
- ANK1 (ankyrin 1)
- ANKRA2 (ankyrin repeat family A member 2)
- ASPN (asporin)
- ATP2B1 (ATPase plasma membrane Ca2+ transporting 1)
- ATP6V1D (ATPase H+ transporting V1 subunit D)
- BCL6 (BCL6 transcription repressor)
- BEX4 (brain expressed X-linked 4)
- C5 (complement C5)
- CASKIN2 (CASK interacting protein 2)
- CD163 (CD163 molecule)
- CD58 (CD58 molecule)
- CDT1 (chromatin licensing and DNA replication factor 1)
- COLQ (collagen like tail subunit of asymmetric acetylcholinesterase)
- COQ8A (coenzyme Q8A)
- CREB1 (cAMP responsive element binding protein 1)
- DPT (dermatopontin)
- DYRK2 (dual specificity tyrosine phosphorylation regulated kinase 2)
- EHBP1 (EH domain binding protein 1)
- EI24 (EI24 autophagy associated transmembrane protein)
- EIF1AX (eukaryotic translation initiation factor 1A X-linked)
- FAM149B1 (family with sequence similarity 149 member B1)
- FASTKD5 (FASTK mitochondrial RNA regulator 5)
- FGFR3 (fibroblast growth factor receptor 3)
- FLAD1 (flavin adenine dinucleotide synthetase 1)
- GAR1 (GAR1 ribonucleoprotein)
- HOOK2 (hook microtubule tethering protein 2)
- IL27RA (interleukin 27 receptor subunit alpha)
- INHBE (inhibin subunit beta E)
- LDHC (lactate dehydrogenase C)
- LOC145678
- MAGI1 (membrane associated guanylate kinase, WW and PDZ domain containing 1)
- MTHFD2 (methylenetetrahydrofolate dehydrogenase (NADP+ dependent) 2, methenyltetrahydrofolate cyclohydrolase)
- MVB12B (multivesicular body subunit 12B)
- NR0B1 (nuclear receptor subfamily 0 group B member 1)
- NR0B2 (nuclear receptor subfamily 0 group B member 2)
- NUBP2 (NUBP iron-sulfur cluster assembly factor 2, cytosolic)
- PARP2 (poly(ADP-ribose) polymerase 2)
- PGGT1B (protein geranylgeranyltransferase type I subunit beta)
- PHC1 (polyhomeotic homolog 1)
- TBC1D1 (TBC1 domain family member 1)
- TPP1 (tripeptidyl peptidase 1)
- ZNF813 (zinc finger protein 813)

Down-regulated or lower (28):
APOA1 ARFIP1 ATP5F1D BLVRA C3 CDK10 CDK19 COL18A1 COL8A1 CSPG5 CYP3A43 DHRS2 DYRK1B GNG11 GOLPH3 HHEX KXD1 MYO1F NFE2L2 OR10J1 PCLAF PSMC6 PTPN1 PTPRF RFC2
RFX5 TDP2 TRIM38

Set: CPC019 HA1E 6H-BRD-K67090983-10.0
